Organism: Homo sapiens
Source: Harmonizome dataset CM4AI KOLF21J CRISPRi Gene Perturbation Atlas
Set type: gene perturbation
Association: gene-gene perturbation associations by differential expression of gene A following perturbation of gene B
Measurement: gene expression by RNA-seq

Increased expression (235):
ADAM12 WBP2NL TACR2 PGR SYPL2 TNFRSF11B SHISA3 PSORS1C1 SLCO1C1 SYTL3 SPRR2F ADAM33 TMEM204 HSD11B1 SLC26A3 PLCXD3 HLF SLC22A11 SLC17A7 TMPRSS11E ITIH4 FOXP2 GSTT2 ZFP57 PCDHB1
NXPH4 CFAP52 DUXB IGFL2 MYO16 NANOS3 ZSCAN5B EQTN NAPSA TMEM176A SLC35G5 TMEM151A MYBPC3 TTLL8 LTB4R2 C8orf74 CCDC38 SYCE3 DLL4 HBZ CRYGN RHO CPB2 PSCA AZGP1
SULT1A3 SCNN1G REN SLC5A11 FAM221B ATF2 OR1L6 LCN12 BMP5 MYT1L LRTM3 POU2AF3 ANKRD40CL PLAAT2 SKIC8 ERVW-1 PTH1R ROPN1L MYH3 ZNF223 AJM1 STPG4 DEFB131B CIMAP2 DRC5
REELD1 H4C15 SMIM45 SMIM43 MINDY4B LY6L CHCT1 DNAAF1 STMN4 BHLHA9 TLR7 TMEM236 TMEM235 PAK4 WNT11 TEX101 C4orf17 ATP13A5 TBX3 PLB1 PGA5 KRT86 KRT80 FOXN4 MYZAP
MIOX GRAP OR52E4 GATA6 HNF1A SYCP1 TMC8 PLGLB1 HLTF GAL3ST2 CTF1 ARHGAP20 CH25H GABRB1 EXTL1 UBQLNL KCNS2 PCDHGB7 GNG8 CARD9 KLHL1 STMND1 C9orf50 TBC1D28 KIF4B
MAGEB17 FCN1 SMYD1 CXCR2 IL21R ERICH6B LHX2 CD27 TMPPE MSMP POU4F1 HLA-A GPRC6A C22orf31 ZNF831 CTSS INSM1 HPX NPFFR1 SSC5D SLC31A2 ZNF843 ITGB3 NLRP14 NTN5
CDH17 STRC RP1 LEP BTBD16 KRTAP5-9 MEIG1 TMEM86A ITPKA ZC2HC1B GALNT5 ZBED6 RP2 LPO RHAG GRAP2 ANKK1 CLCNKA XCR1 LRRC74B CLPSL1 PLGLB2 AIPL1 POU3F2 EI24
NMUR1 GH2 PNLDC1 PXT1 DDX53 TLDC2 RNF224 TFPT PFDN2 PRELID1 RETREG1 SNRPB ADAMTS1 FOXL2 SMIM10 GTF2IRD2 LRRC28 RSRC1 FRMD6 ENO1 TNFRSF10B CHAMP1 ICOSLG RPLP1 NPIPB4
ZBED5 SHC2 SPDYE6 RUFY2 DACH2 NPR1 HIC2 LFNG SACK1G NCOA7 BCAR3 CNIH1 WDR45B EFNB3 NOMO2 TM9SF3 CFAP91 PCLAF LINC02983 AGAP6 THAP12 KLHL13 NAA35 ZFTRAF1 IWS1
ZFYVE28 ATP2B1 PNRC2 RNF181 NCOA1 SNX14 ACTR3B NOCT KCNK12 THUMPD3

Decreased expression (134):
CHRNA9, TBC1D8B, PLPPR4, PYGM, NOD2, SLC16A6, CA1, FGFR3, TEX53, GPR20, LHX6, BTBD18, SETD7, EBI3, RBP5, ALDH1A2, GRIK3, KCNH6, AIFM3, DRICH1, INSYN1, H3C13, CFAP20DC, RAG1, POM121L2,
GIPR, CYP39A1, SLC22A8, PRDM6, CDKN2A, REC114, NHLRC1, LYSMD1, ISM2, ACTRT3, SLC8A3, CYP2J2, SLC45A1, PHYHIP, PFN4, GBX1, CNR2, TMED2, HCK, AMN, SEC14L2, GLRB, EPHA10, CHRNA4, BTN2A2,
GAGE10, BHLHA15, SEZ6L, NR1D1, G0S2, IQCB1, TMEM253, DNAH5, CTR9, ZNF649, KANSL3, JAG2, DYNLT5, PABPC5, DUSP1, MPV17, CA8, CDC25A, TAP2, PHETA2, DDX41, ACSS2, RIOX2, ATP5PD, SPDYE12,
SHISA5, SLC25A1, ERBB2, RIOX1, GPR161, MFSD2B, SRSF5, AGAP5, FAM229B, ATP6V0E2, SNUPN, RHOT2, TFCP2L1, ZNF217, DHDH, DNAJC24, RB1, OSGIN2, TMED10, PYM1, RAB11A, DOP1A, RTTN, SIAH1, GFPT2,
ANP32A, OSBPL7, HLA-G, UCHL1, MAPK3, MSN, MDN1, ATP8A2, TICAM2, FRY, SLC66A1, RNF111, SPSB2, TGFBR1, GPA33, WHRN, DIAPH3, MAP7, MRPL22, ZNF75A, ZNF354B, FBXW4, DHRS4, TUBB4B, FBXO4,
SLC22A17, POLR1H, PDE8A, MCM3, ARHGEF10L, UBLCP1, PLOD1, SNRK, KYAT3

Gene set: ZFAND4
zinc finger, AN1-type domain 4.  (NCBI Entrez Gene Database, 93550)
